Gene set: Reference Map Occupancy Conserved GSE124008 1
Species: Mus musculus
Database: Enrichr library RNAseq Automatic GEO Signatures Mouse
Study: GSE124008
Set type: genes differentially expressed between conditions of a GEO RNA-seq study

Up-regulated or higher (250):
Acly, Acsl3, Add3, Afdn, Akap12, Aldh1b1, Anln, Armcx3, Armcx4, Aspm, Atad2, Aurka, Bend4, Bex3, Birc5, Bmp7, Bub1b, Bzw1, Cand1, Capn6, Cbx3, Cbx5, Ccdc88a, Ccna2, Ccne2,
Cdh11, Cdk4, Cdkn1c, Cemip2, Cenpe, Cfl1, Cgnl1, Chd3, Ckap4, Clcn5, Clic1, Cnn1, Cnn3, Cnot6, Cntln, Col18a1, Coro1c, Csrp1, Csrp2, Ctdspl2, Cwc22, Dcbld2, Ddx39a, Dek, Dnmt1,
Dpysl3, Dstn, Ect2, Eef1a1, Eid1, Eif4a-ps4, Epb41l3, Fabp5, Fam111a, Fbn2, Fignl1, Flna, Fmr1, Fn1, Fstl1, Gars1, Gja5, Gm10275, Gnai3, Golm1, Gpc3, Grb10, H1f2, H1f3, H1f4,
H2ac6, H2bc18, H2bc3, H3f3b, H4c4, Hat1, Hells, Hey2, Hif1a, Hjurp, Hmgb2, Hmgn1, Hmgn2, Hmmr, Hnrnpab, Hnrnpf, Hnrnpk, Igf2, Igf2bp1, Igf2bp2, Igf2bp3, Igf2r, Igfbp4, Ilf2, Ipo9,
Iqgap3, Kif11, Kif15, Kif20b, Kif4, Knl1, Knstrn, Kpnb1, Lama4, Lamb1, Lars2, Lmnb1, Loxl2, Lta4h, Map1b, Marcksl1, Mcam, Mcm2, Mcm3, Mcm4, Mcm5, Mcm6, Mcm7, Mest, Mex3c,
Mib1, Mki67, Msh6, Myef2, Myh10, Myh7, Myh9, Myl4, Myl6, Myl9, Nap1l1, Nasp, Ncapg, Ncapg2, Ncaph, Nek2, Nid2, Nono, Nop58, Npm1, Nrk, Nsd2, Nup205, Nusap1, Nynrin,
Pclaf, Pcna, Pdia4, Pdk3, Peg3, Pgam1, Pgrmc1, Plagl1, Plk2, Plk4, Pola1, Pole, Ppia, Ppib, Ppp4r3a, Prc1, Psip1, Ptma, Ptn, Ptpn13, Pwwp3b, Pxdn, Racgap1, Ran, Ranbp1,
Rangap1, Rbbp8, Rbm3, Rbmxl1, Rcn1, Rgl1, Rnf2, Rpl11, Rpl12, Rpl13a, Rpl17, Rpl23a, Rpl24, Rpl27a, Rpl3, Rpl31, Rpl36a, Rpl37, Rpl5, Rpl7, Rps17, Rps20, Rps23, Rps27, Rrm1,
Rrm2, Rtn4, Sap30, Scd2, Septin6, Serp1, Serpinh1, Sf3a3, Shcbp1, Sinhcaf, Ska2, Slc2a1, Slc38a4, Smc1a, Smc2, Smc4, Snrpd1, Snrpf, Spc25, Spon1, Srsf3, Srsf7, Stag2, Stmn1, Syne2,
Tacc3, Tbx18, Tcaf1, Tceal8, Tceal9, Tmpo, Tmsb4x, Tnni1, Tnnt1, Top2a, Topbp1, Tpm4, Tpx2, Tra2b, Trim27, Trim37, Tro, Tuba1a, Tubb5, Usp1, Vcam1, Vim, Xpo1, Ywhaq, Zim1

Down-regulated or lower (250):
Zbtb16, Prune2, Ppp1r3a, Pcp4l1, Clip1, Dnajc28, Aox1, Gpd1, Dpp10, Acad11, Nfix, Hhatl, Cp, Art3, Gpr146, Gm45038, Rhobtb1, Trabd2b, Itga7, Maob, Herpud1, Clu, Comt, Myzap, Fblim1,
mt-Nd5, Ak1, Ech1, Serpine1, Tef, Corin, Pfkfb2, Iigp1, Entpd5, Nr1d2, Mfn1, Tpm1, Ca14, Kcnk3, Lrrc2, mt-Cytb, Jam2, Fbxw7, Gm44578, Lrtm1, Slc4a3, Pygm, Gpc1, Itgb1bp2, Hadha,
Clip4, Drc8, P2ry1, Etfdh, Gnpat, Trp53inp2, Zbtb20, Acadvl, Ank2, Ppara, Cox7a1, Extl1, Tor1aip1, Epas1, Bag3, Arhgap26, Cavin4, Perm1, Abcc9, Oxct1, mt-Nd6, Itgb6, Ankrd23, Xirp2, Mtfp1,
Slc38a3, Ivns1abp, Gm14403, Rpl3l, Slc25a34, Dtna, Coq10a, mt-Nd2, Prob1, Tacc2, Dmpk, Atp8a1, Tom1l2, Gpam, Trim72, Atp2a2, Eno3, Kcnb1, Tmem65, Acsl1, Agtpbp1, Calcoco1, Mapt, Fem1a, Foxo3,
Sgca, Lpin1, Ndrg2, Mtrnr2l7, Ephx2, Tmem182, Myh6, Scn4b, Fhip1a, Tob2, Got1, Slc39a14, Clic5, Ank1, Pnpla2, Fbxo40, Myom2, Etfb, Ptpn3, Gm8113, Mpc1, Ces1d, Gstk1, Coxfa4, Tcaim,
Rbfox1, Rap1gap2, Abcb4, Clec16a, Abcc1, Atp1a2, Dusp18, Ablim1, Cd36, Vwa8, Nceh1, Psme4, Phyh, Gm17131, Kcnj11, Sesn1, Fam174b, Chrm2, Sptb, Tns2, Txlnb, Dgat2, Ralgapa2, Atf6, Plin4,
Slc2a4, Cacna2d1, Agpat3, Kifc3, Pdk4, Fyco1, Acacb, Reep5, Dag1, Acadm, Ogdh, Limch1, Gm42669, Fbxo32, Hadhb, Mcur1, Tmem38a, Hrc, Tuba8, Tuba4a, Parp3, Lgals4, Cdh13, Sod2, Adamtsl5,
Ckmt2, Coq8a, Fsd1l, Slc27a1, Klf9, Plin5, Yipf7, mt-Nd4, Zfp970, Optn, Ghr, Hjv, Lpl, Lamb2, Gpcpd1, Arhgap20, Trim54, Pptc7, Slc6a8, Synj2, Pik3r1, Me3, Psap, Ccng1, Hsdl2,
Sorbs1, Slc41a1, Coq9, Glul, Pde1c, Fgf1, Gm43498, Abhd18, Usp2, Sqor, Acox1, Fuca2, mt-Co1, Fitm2, Sh3rf2, Eif4e3, Chpt1, Prrx1, Frmd5, Scn5a, Fhl2, Paqr9, Zfp106, Cmya5, GM21750,
Syt7, Aldh6a1, Dglucy, Pink1, Hspb6, Cdnf, Ldhb, Rcan2, Ank, Sync, Krt222, Pitpnc1, Wipf3, Dbp, Lynx1, S100a1, Acss1, Ankrd33b, mt-Nd1, Acad12, Fndc5, Thrb, Asb10, Hspb8, Pfkm
